CRCGN013_HEPG2_24H:O21
Homo sapiens, Harmonizome dataset Carcinogenome Chemical Perturbation Carcinogenicity Signatures

(e)-3h-indol-3-ylidenemethanol 5.3 um perturbation at 24 h in HEPG2 (Carcinogenome)

Set type: small molecule perturbation
Association: gene-small molecule perturbation associations by differential expression of gene following small molecule perturbation
Measurement: gene expression by L1000 assay

Increased expression (18):
PPARG, PLCB3, DCUN1D4, TREM1, NOTCH1, HLA-DMA, ADAT1, C2CD2, P4HTM, SSBP2, CCL2, STIMATE, KIF20A, RRS1, GATA2, EPN2, EVL, IKBKE

Decreased expression (19):
- FGFR4 (fibroblast growth factor receptor 4)
- OXA1L (OXA1L mitochondrial inner membrane insertase)
- FIS1 (fission, mitochondrial 1)
- KDM3A (lysine demethylase 3A)
- PKIG (cAMP-dependent protein kinase inhibitor gamma)
- CDC20 (cell division cycle 20)
- VAT1 (vesicle amine transport 1)
- PCNA (proliferating cell nuclear antigen)
- ITGAE (integrin subunit alpha E)
- IARS2 (isoleucyl-tRNA synthetase 2, mitochondrial)
- LDHD (lactate dehydrogenase D)
- ST6GALNAC2 (ST6 N-acetylgalactosaminide alpha-2,6-sialyltransferase 2)
- GNAS (GNAS complex locus)
- HSD17B11 (hydroxysteroid 17-beta dehydrogenase 11)
- EGF (epidermal growth factor)
- CCNB2 (cyclin B2)
- CCNB1 (cyclin B1)
- PPP2R5E (protein phosphatase 2 regulatory subunit B'epsilon)
- CRK (CRK proto-oncogene, adaptor protein)
